Organism: Homo sapiens
Source: Enrichr library LINCS L1000 Chem Pert
Set type: genes differentially expressed after treatment with a drug or compound
Resource: https://clue.io/

Up-regulated or higher (121):
- CES2 (carboxylesterase 2)
- EXOSC4 (exosome component 4)
- SELENOP (selenoprotein P)
- PLXNA1 (plexin A1)
- VEGFA (vascular endothelial growth factor A)
- ALDH7A1 (aldehyde dehydrogenase 7 family member A1)
- KRT5 (keratin 5)
- F13A1 (coagulation factor XIII A chain)
- BLCAP (BLCAP apoptosis inducing factor)
- SAT1 (spermidine/spermine N1-acetyltransferase 1)
- CAMK2N1 (calcium/calmodulin dependent protein kinase II inhibitor 1)
- CLCA2 (chloride channel accessory 2)
- SERPINB5 (serpin family B member 5)
- S100A2 (S100 calcium binding protein A2)
- CA2 (carbonic anhydrase 2)
- EPAS1 (endothelial PAS domain protein 1)
- SESN1 (sestrin 1)
- KIZ (kizuna centrosomal protein)
- SDC4 (syndecan 4)
- PIK3IP1 (phosphoinositide-3-kinase interacting protein 1)
- RFNG (RFNG O-fucosylpeptide 3-beta-N-acetylglucosaminyltransferase)
- PTP4A1 (protein tyrosine phosphatase 4A1)
- KRT14 (keratin 14)
- JAG1 (jagged canonical Notch ligand 1)
- PCDH17 (protocadherin 17)
- PTHLH (parathyroid hormone like hormone)
- P4HTM (prolyl 4-hydroxylase, transmembrane)
- EFNA1 (ephrin A1)
- STEAP3 (STEAP3 metalloreductase)
- KCNJ2 (potassium inwardly rectifying channel subfamily J member 2)
- GSTT1 (glutathione S-transferase theta 1)
- SOX9 (SRY-box transcription factor 9)
- CD36 (CD36 molecule (CD36 blood group))
- TXNIP (thioredoxin interacting protein)
- CXCL13 (C-X-C motif chemokine ligand 13)
- LIMK2 (LIM domain kinase 2)
- DGKA (diacylglycerol kinase alpha)
- KRT17 (keratin 17)
- SNAI2 (snail family transcriptional repressor 2)
- IL6R (interleukin 6 receptor)
- PLXNB2 (plexin B2)
- COX7A1 (cytochrome c oxidase subunit 7A1)
- KLHL21 (kelch like family member 21)
- ZMAT3 (zinc finger matrin-type 3)
- ZNF91 (zinc finger protein 91)
- IRF9 (interferon regulatory factor 9)
- FTH1 (ferritin heavy chain 1)
- TGFA (transforming growth factor alpha)
- SFN (stratifin)
- PMAIP1 (phorbol-12-myristate-13-acetate-induced protein 1)
- DLK1 (delta like non-canonical Notch ligand 1)
- CSTA (cystatin A)
- CCND2 (cyclin D2)
- GPER1 (G protein-coupled estrogen receptor 1)
- KRT6B (keratin 6B)
- BMP2 (bone morphogenetic protein 2)
- CDKN1A (cyclin dependent kinase inhibitor 1A)
- CASP1 (caspase 1)
- MME (membrane metalloendopeptidase)
- ETV5 (ETS variant transcription factor 5)
- ITGB4 (integrin subunit beta 4)
- HLA-C (major histocompatibility complex, class I, C)
- RAB38 (RAB38, member RAS oncogene family)
- TIMP1 (TIMP metallopeptidase inhibitor 1)
- DUSP14 (dual specificity phosphatase 14)
- RAMP1 (receptor activity modifying protein 1)
- PERP (p53 apoptosis effector related to PMP22)
- SERPINA1 (serpin family A member 1)
- ABCG1 (ATP binding cassette subfamily G member 1)
- TRIM22 (tripartite motif containing 22)
- INPP1 (inositol polyphosphate-1-phosphatase)
- GALE (UDP-galactose-4-epimerase)
- DHRS7 (dehydrogenase/reductase 7)
- DSG3 (desmoglein 3)
- JADE2 (jade family PHD finger 2)
- MMP9 (matrix metallopeptidase 9)
- DST (dystonin)
- THBD (thrombomodulin)
- SEMA5A (semaphorin 5A)
- TOB1 (transducer of ERBB2, 1)
- CD9 (CD9 molecule)
- FAS (Fas cell surface death receptor)
- FDXR (ferredoxin reductase)
- GPC1 (glypican 1)
- COL17A1 (collagen type XVII alpha 1 chain)
- TP63 (tumor protein p63)
- RIOK3 (RIO kinase 3)
- IFI27 (interferon alpha inducible protein 27)
- CALML3 (calmodulin like 3)
- BTG2 (BTG anti-proliferation factor 2)
- CXCL14 (C-X-C motif chemokine ligand 14)
- CDC50B (cell division cycle 50 P4-ATPase accessory subunit B)
- TPBG (trophoblast glycoprotein)
- GSDME (gasdermin E)
- VWA5A (von Willebrand factor A domain containing 5A)
- IL1A (interleukin 1 alpha)
- MAOA (monoamine oxidase A)
- KRT6A (keratin 6A)
- GDF15 (growth differentiation factor 15)
- CD44 (CD44 molecule (IN blood group))
- CAST (calpastatin)
- FBN2 (fibrillin 2)
- MMP19 (matrix metallopeptidase 19)
- IER5 (immediate early response 5)
- GADD45A (growth arrest and DNA damage inducible alpha)
- DYRK3 (dual specificity tyrosine phosphorylation regulated kinase 3)
- MICALL1 (MICAL like 1)
- MTSS1 (MTSS I-BAR domain containing 1)
- RUNX3 (RUNX family transcription factor 3)
- CD55 (CD55 molecule (Cromer blood group))
- GSN (gelsolin)
- TFAP2B (transcription factor AP-2 beta)
- IL1B (interleukin 1 beta)
- DSP (desmoplakin)
- SLC20A1 (solute carrier family 20 member 1)
- SLC16A3 (solute carrier family 16 member 3)
- NT5E (5'-nucleotidase ecto)
- TIGAR (TP53 induced glycolysis regulatory phosphatase)
- ASS1 (argininosuccinate synthase 1)
- PTN (pleiotrophin)
- AREG (amphiregulin)

Down-regulated or lower (77):
- PRC1 (protein regulator of cytokinesis 1)
- EIF5A (eukaryotic translation initiation factor 5A)
- HMMR (hyaluronan mediated motility receptor)
- CHSY1 (chondroitin sulfate synthase 1)
- ASPM (assembly factor for spindle microtubules)
- BUB1 (BUB1 mitotic checkpoint serine/threonine kinase)
- CENPA (centromere protein A)
- IGFBP5 (insulin like growth factor binding protein 5)
- RARRES1 (retinoic acid receptor responder 1)
- FAM171A1 (family with sequence similarity 171 member A1)
- TPX2 (TPX2 microtubule nucleation factor)
- ALDH1A2 (aldehyde dehydrogenase 1 family member A2)
- THAP11 (THAP domain containing 11)
- HNRNPA2B1 (heterogeneous nuclear ribonucleoprotein A2/B1)
- PTGIS (prostaglandin I2 synthase)
- IGFBP4 (insulin like growth factor binding protein 4)
- TMPO (thymopoietin)
- UCHL1 (ubiquitin C-terminal hydrolase L1)
- KIF23 (kinesin family member 23)
- UBE2C (ubiquitin conjugating enzyme E2 C)
- CDCA3 (cell division cycle associated 3)
- CENPF (centromere protein F)
- KIF18B (kinesin family member 18B)
- KIF11 (kinesin family member 11)
- TMEM109 (transmembrane protein 109)
- CCNF (cyclin F)
- DEPDC1 (DEP domain containing 1)
- FABP7 (fatty acid binding protein 7)
- GRB14 (growth factor receptor bound protein 14)
- CKAP4 (cytoskeleton associated protein 4)
- BIRC5 (baculoviral IAP repeat containing 5)
- ANP32E (acidic nuclear phosphoprotein 32 family member E)
- CDH2 (cadherin 2)
- CXCL12 (C-X-C motif chemokine ligand 12)
- MARCKS (myristoylated alanine rich protein kinase C substrate)
- PLK1 (polo like kinase 1)
- INSIG1 (insulin induced gene 1)
- TBC1D4 (TBC1 domain family member 4)
- BEX1 (brain expressed X-linked 1)
- CRISP3 (cysteine rich secretory protein 3)
- TNFAIP2 (TNF alpha induced protein 2)
- ABCC4 (ATP binding cassette subfamily C member 4 (PEL blood group))
- IDH2 (isocitrate dehydrogenase (NADP(+)) 2)
- PSRC1 (proline and serine rich coiled-coil 1)
- LAMP5 (lysosome associated membrane protein 5)
- ALCAM (activated leukocyte cell adhesion molecule)
- KPNA2 (karyopherin subunit alpha 2)
- MAP2K6 (mitogen-activated protein kinase kinase 6)
- MKI67 (marker of proliferation Ki-67)
- NCAPG (non-SMC condensin I complex subunit G)
- UBE2S (ubiquitin conjugating enzyme E2 S)
- VCAM1 (vascular cell adhesion molecule 1)
- CSGALNACT1 (chondroitin sulfate N-acetylgalactosaminyltransferase 1)
- MGP (matrix Gla protein)
- H1-10 (H1.10 linker histone)
- CNN3 (calponin 3)
- SCD (stearoyl-CoA desaturase)
- ALDH1A1 (aldehyde dehydrogenase 1 family member A1)
- RHOBTB3 (Rho related BTB domain containing 3)
- AURKA (aurora kinase A)
- EFEMP1 (EGF-like fibulin extracellular matrix protein 1)
- PEBP1 (phosphatidylethanolamine binding protein 1)
- PPM1H (protein phosphatase, Mg2+/Mn2+ dependent 1H)
- LGR5 (leucine rich repeat containing G protein-coupled receptor 5)
- CCNA2 (cyclin A2)
- CENPE (centromere protein E)
- DLGAP5 (DLG associated protein 5)
- FZD2 (frizzled class receptor 2)
- PBK (PDZ binding kinase)
- PIN1 (peptidylprolyl cis/trans isomerase, NIMA-interacting 1)
- NEK2 (NIMA related kinase 2)
- PRKCA (protein kinase C alpha)
- COL5A1 (collagen type V alpha 1 chain)
- PIMREG (PICALM interacting mitotic regulator)
- TOP2A (DNA topoisomerase II alpha)
- LUM (lumican)
- LEPR (leptin receptor)

Set: LJP005 HA1E 24H-mitoxantrone-0.12
